Organism: Homo sapiens
Source: Harmonizome dataset Tahoe Therapeutics Tahoe 100M Perturbation Atlas
Set type: drug perturbation
Association: gene-drug perturbation associations by differential expression of gene following drug perturbation
Measurement: gene expression by RNA-seq

Increased expression (100):
SPTBN1, MYH9, RPS2, SPAG9, MSN, SERPINE1, TRIO, ATP13A3, YWHAQ, GLS2, PLK2, SOD2, CADM1, UBA6, TPM3, DDIT4, DYRK1A, PTBP3, ANKRD33B, CSF1, FNDC3B, NPM1, HSP90AB1, POTEF, ZFAND3,
WAC, HNRNPU, PTPRJ, WDR43, ICAM1, EIF4G1, FXR1, HELZ, TFG, MDM2, VCAM1, CNOT1, LRRFIP2, SUCO, APP, RHEB, ZCCHC7, KMT2E, P3H2, PPP1R15B, COPA, PPP1CB, XPO1, UBQLN1, GOLGA4,
NAMPT, TNIP1, NOP58, CLTC, KDM6A, ADAM9, FMNL2, CXCL8, ADAM17, HNRNPDL, G0S2, KMT2C, RBM39, PSME4, ABTB2, RPL3, USP3, ANXA5, DHX9, TSC22D2, CXCL2, UGCG, LAMC1, MYO10, SMG1,
CRIM1, DENND4A, QKI, FAT1, ITGB1, G3BP1, MARCHF6, PTK2, ECPAS, ELF3, PCBP2, ZFP36L1, CCL2, UBR5, VEGFA, SRPK2, SMG7, NCKAP1, PALS2, RAI14, ACBD3, HBP1, SBF2, CCNL1, RAB8B

Decreased expression (100):
TMSB10, VIM, FTL, HLA-B, RPL35A, TPT1, MT2A, GAPDH, ASPH, RPL23, RPLP1, HSPA5, CP, RPS8, FRMD4A, RPL34, SCD, IFI16, RPS24, RPS19, EIF1, RPL12, TXNRD1, B2M, RPLP2,
PTMA, RPL31, EXT1, RPS4X, RPL28, HLA-C, HMGB1, RRBP1, RPL26, RPL19, RPS21, RPL37A, S100A10, PARP14, ZBTB20, RPL9, HLA-A, OSMR, RNF213, RPS6, RPL35, TSHZ2, RPS27A, IFITM3, IFIH1,
RPS13, KPNB1, VCL, UQCRB, RPS23, ZMYND8, RPL30, RPL36, PFN1, CTSD, HSP90B1, GLIS3, IFI6, SP100, APOL1, LMNA, RPS20, RPL8, S100A6, RPL36A, TFPI, CAVIN1, CA12, RPL27, RPL37,
RIGI, MGST1, RPLP0, LGALS1, PLIN2, ARL6IP1, CD44, ACTG1, PDE4D, RBBP6, RPS5, CHCHD2, GCC2, RPL7A, RPS14, RPS27, ARPC2, RPS17, RPL27A, RPS16, ARPC1B, ZC3HAV1, RPL11, STAT1, GNAS

Gene set: Fingolimod (hydrochloride)_A498
Fingolimod (hydrochloride) perturbation in A498 cell line (Tahoe Therapeutics)
